Organism: Homo sapiens
Source: Harmonizome dataset LINCS L1000 CMAP Chemical Perturbation Consensus Signatures
Set type: small molecule perturbation
Association: gene-small molecule associations by differential expression of gene following small molecule perturbation
Measurement: gene expression by L1000 assay

Increased expression (195):
ZNF395, IGFBP3, COASY, CTSB, GGA2, PREB, DCTN2, PTPRF, PSMB8, PLEKHS1, PAN2, IPO13, CLEC16A, ABCG1, CLK2, UBE2E3, PGAP1, SNX13, DNAJC10, EFNA4, SIRPA, FAT1, TSN, ARL4C, TCIRG1,
CNPY2, ART3, JAKMIP2, ENOSF1, DNMT1, CHPF2, TRAF3, RTL8A, TOP3B, BCR, AP1B1, GJA1, STX4, CSGALNACT1, HIPK2, INVS, ACTR1B, MBTPS2, RRP7A, PWP2, UBXN4, PPP1R1A, SUSD5, FPR3, TRABD,
TMED10, DDR1, EFS, PRAME, PCBP2, UGGT1, PLEKHA1, MIEF1, ITGA5, RBMS2, TBC1D22A, CIB1, OSBPL11, GMIP, ACO1, FLNB, DDX23, CABIN1, PRRX1, BMERB1, ANGPT2, ACE, SNX7, UBASH3A, MAPK1,
THBS3, E2F5, DYNLT1, ARF3, TFCP2L1, ESPL1, ANAPC1, CS, ANGPTL4, DESI1, IFI16, CLTA, PTPRK, RORC, GUCY1B2, PHF10, EDN3, DGKA, CD9, NOTCH2, SMARCC2, GABRP, SAV1, CBS, DNAL4,
RARRES1, SNTA1, FKBP4, CBX6, PODXL, BAZ1B, PPM1F, AGBL2, TCF12, SMARCB1, VPS54, KLHL12, CAV2, S100A3, NAGLU, FHIP2B, PPP1R3C, CLMN, DPF1, TNFSF11, CA9, LPXN, PMEPA1, LRFN3, SHC1,
TMEM231, ACD, ZFHX3, PPP6R2, TRNAU1AP, ELAVL1, RPLP0, KRT83, ADAM9, ARNT2, CBFA2T2, MEAK7, DCSTAMP, SCAMP4, HLCS, PRKD3, PKM, IKBKB, LAMA4, PIDD1, HSD17B1, FZD3, MAP2K6, FAM120A, MAST4,
NDRG2, SLC25A20, OSBPL3, CTSZ, TYK2, AFAP1, IL36R, IPO8, SCMH1, GLIPR1, PHKA1, GPR161, GPHN, NECAP2, TIMELESS, KIF24, HADHA, DIP2C, DOCK4, SLC22A5, LRP5L, TBX1, NIT1, BHLHE41, DOCK1,
HEBP2, MICAL3, C1QL1, PTGES3, LIMK1, PTPN18, COLEC12, RFNG, ATP13A1, PYCR3, CAAP1, RND2, PRPSAP1, NEIL1, MYO10, CTDSP2, NELFE, PRMT2, NFX1, PRDM13

Decreased expression (195):
SEM1 HBD UBB C7 MRPL44 CRISPLD2 ADGRE3 UNC13A BLK RPH3A LHPP AHSP DNAJC6 EPB42 TTC1 CACNA2D3 LAT2 SLC4A1 STMN2 PIM2 CDKN2D STX8 P2RX1 RYBP SELP
SYCP1 ADCYAP1 PPP1R15A RGN TRPV5 SNCA CARTPT KCNA5 ABCB1 DNAJB14 SAR1A KLF1 LILRA3 RBM22 CNPPD1 ALAS2 NR4A1 SHBG TFB2M TMCC2 HSPA1A TMEM97 SCGN RSAD2 DNMT3B
SLC8A2 RAP2B COX6A1 NPPB IFIT3 KEL PTTG1 LAX1 MRM3 SUB1 ALOXE3 H2AZ1 GSK3B THAP3 ACE2 ARG1 DMTN SH2D3C IER2 RTF2 MEST VRK3 RPL26 MED13L CD244
C5orf22 NUP58 USP8 TRIM58 CDK6 STXBP2 HSD17B7 TMSB4Y SPTA1 BAHCC1 PTGDS C1orf50 SERINC3 RAP1GAP2 OR1F1 DLX2 NAT8B GGPS1 MAML1 SULT4A1 APOA2 HSPA12A CCL20 ZBTB11 PLEK
PTGER4 ARID4B CYP7B1 RABL3 CDK5R2 DNAJC9 TRIM37 ST7L KIF3C BIRC7 FAM13B RETREG2 CYP4F2 FGF23 ASPA CCN3 RAE1 ZNF468 COQ10B ART4 SCN10A MAFF SNAP25 LAMTOR3 SNAP91
PRPS2 MACO1 PFDN4 BCAS1 TENT5C MYF5 VPREB1 VAPA VPS11 NR0B2 SAT1 MBIP RDH14 CSF3 NELL1 PTPN1 BRINP2 MRPS22 HMGN3 ZPR1 FLT3 LY6G6D FOS COPS3 BTN2A3P
ZNF222 YARS2 GP1BA PTTG3P PDZD7 MADCAM1 DPM1 TNNT2 IFRD1 FBXO7 WHR1 PHF24 ADAMTS8 AOX1 LST1 CADM3 SPRY4 LAMP5 IFITM1 HSD17B8 ZFR2 PLEKHO2 MEGF9 TSC22D2 PLXNC1
FOSB NCBP3 KCNK3 SIRT1 JMJD6 C21orf91 CD2BP2 HMGCS1 BTK CELF2 ISL1 TUBD1 LILRA4 IPCEF1 ZBTB43 RUNX1T1 CHRNG WDR70 IDI2-AS1 PTPRN2

Gene list: BRD-K71824916
